BRD-K76969307_CG-930_HEPG2_24_h_10_um
Homo sapiens, Harmonizome dataset LINCS L1000 CMAP Signatures of Differentially Expressed Genes for Small Molecules

Set type: small molecule perturbation
Association: gene-small molecule associations by differential expression of gene following small molecule perturbation
Measurement: gene expression by L1000 assay

Increased expression (46):
- 1060P11.3
- ACAA1 (acetyl-CoA acyltransferase 1)
- ALDH1A1 (aldehyde dehydrogenase 1 family member A1)
- ANPEP (alanyl aminopeptidase, membrane)
- BEX3 (brain expressed X-linked 3)
- CFB (complement factor B)
- CXCL5 (C-X-C motif chemokine ligand 5)
- DBI (diazepam binding inhibitor, acyl-CoA binding protein)
- DDX3Y (DEAD-box helicase 3 Y-linked)
- DHCR7 (7-dehydrocholesterol reductase)
- ELOVL2 (ELOVL fatty acid elongase 2)
- F12 (coagulation factor XII)
- FADS1 (fatty acid desaturase 1)
- FGFR2 (fibroblast growth factor receptor 2)
- GLCE (glucuronic acid epimerase)
- GPM6A (glycoprotein M6A)
- HMOX1 (heme oxygenase 1)
- HSDL2 (hydroxysteroid dehydrogenase like 2)
- ID1 (inhibitor of DNA binding 1)
- IL6ST (interleukin 6 cytokine family signal transducer)
- KCNJ16 (potassium inwardly rectifying channel subfamily J member 16)
- LAMP1 (lysosome associated membrane protein 1)
- LBH (LBH regulator of Wnt signaling pathway)
- LSS (lanosterol synthase)
- LY75 (lymphocyte antigen 75)
- MMP7 (matrix metallopeptidase 7)
- MSLN (mesothelin)
- NEDD9 (neural precursor cell expressed, developmentally down-regulated 9)
- NSDHL (NAD(P) dependent 3-beta-hydroxysteroid dehydrogenase NSDHL)
- PDE4B (phosphodiesterase 4B)
- PDZK1 (PDZ domain containing 1)
- PRKD3 (protein kinase D3)
- PTP4A1 (protein tyrosine phosphatase 4A1)
- PTX3 (pentraxin 3)
- RAB29 (RAB29, member RAS oncogene family)
- RAB4A (RAB4A, member RAS oncogene family)
- RBM15B (RNA binding motif protein 15B)
- RRAGD (Ras related GTP binding D)
- SASH1 (SAM and SH3 domain containing 1)
- SCD (stearoyl-CoA desaturase)
- SERPINA1 (serpin family A member 1)
- SERPINB9 (serpin family B member 9)
- SLC26A2 (solute carrier family 26 member 2)
- SORD (sorbitol dehydrogenase)
- TBX3 (T-box transcription factor 3)
- TSPAN3 (tetraspanin 3)

Decreased expression (79):
- MAL (mal, T cell differentiation protein (MAL blood group))
- TPM4 (tropomyosin 4)
- YWHAE (tyrosine 3-monooxygenase/tryptophan 5-monooxygenase activation protein epsilon)
- CISH (cytokine inducible SH2 containing protein)
- EXOSC4 (exosome component 4)
- CILP (cartilage intermediate layer protein)
- HIF1A (hypoxia inducible factor 1 subunit alpha)
- HSPH1 (heat shock protein family H (Hsp110) member 1)
- IGL (immunoglobulin lambda locus)
- CLEC2B (C-type lectin domain family 2 member B)
- IGKC (immunoglobulin kappa constant)
- LGALS3 (galectin 3)
- JAG1 (jagged canonical Notch ligand 1)
- CRISPLD2 (cysteine rich secretory protein LCCL domain containing 2)
- SST (somatostatin)
- AEBP1 (AE binding protein 1)
- FHL2 (four and a half LIM domains 2)
- NRP1 (neuropilin 1)
- TFPI2 (tissue factor pathway inhibitor 2)
- ATP2A3 (ATPase sarcoplasmic/endoplasmic reticulum Ca2+ transporting 3)
- LGALS3BP (galectin 3 binding protein)
- PTGER2 (prostaglandin E receptor 2)
- BHLHE40 (basic helix-loop-helix family member e40)
- ENC1 (ectodermal-neural cortex 1)
- CD74 (CD74 molecule)
- OLFML2B (olfactomedin like 2B)
- S100A2 (S100 calcium binding protein A2)
- IER3 (immediate early response 3)
- KIT (KIT proto-oncogene, receptor tyrosine kinase)
- SOX4 (SRY-box transcription factor 4)
- SCG5 (secretogranin V)
- TMEM176A (transmembrane protein 176A)
- G0S2 (G0/G1 switch 2)
- WT1 (WT1 transcription factor)
- DUSP6 (dual specificity phosphatase 6)
- DACT1 (dishevelled binding antagonist of beta catenin 1)
- PHLDA1 (pleckstrin homology like domain family A member 1)
- PHLDA2 (pleckstrin homology like domain family A member 2)
- SERPINE1 (serpin family E member 1)
- HLA-DRA (major histocompatibility complex, class II, DR alpha)
- TENT4A (terminal nucleotidyltransferase 4A)
- TMEM176B (transmembrane protein 176B)
- TUBB6 (tubulin beta 6 class V)
- LPIN1 (lipin 1)
- KRT6B (keratin 6B)
- LGALS1 (galectin 1)
- SPATS2L (spermatogenesis associated serine rich 2 like)
- TPM1 (tropomyosin 1)
- ZFP36L1 (ZFP36 like 1 zinc finger CCCH-type)
- FBN1 (fibrillin 1)
- CA12 (carbonic anhydrase 12)
- CD24 (CD24 molecule)
- RFTN1 (raftlin, lipid raft linker 1)
- ANXA1 (annexin A1)
- UPP1 (uridine phosphorylase 1)
- F13A1 (coagulation factor XIII A chain)
- MCL1 (MCL1 apoptosis regulator, BCL2 family member)
- AQP3 (aquaporin 3 (Gill blood group))
- IFRD2 (interferon related developmental regulator 2)
- SNAI2 (snail family transcriptional repressor 2)
- CD86 (CD86 molecule)
- IGHM (immunoglobulin heavy constant mu)
- EGR1 (early growth response 1)
- HLA-DPA1 (major histocompatibility complex, class II, DP alpha 1)
- MRPS2 (mitochondrial ribosomal protein S2)
- SFRP4 (secreted frizzled related protein 4)
- JCHAIN (joining chain of multimeric IgA and IgM)
- HLA-DRB1 (major histocompatibility complex, class II, DR beta 1)
- MBNL2 (muscleblind like splicing regulator 2)
- S100A11 (S100 calcium binding protein A11)
- MKNK1 (MAPK interacting serine/threonine kinase 1)
- THBS2 (thrombospondin 2)
- CXCL12 (C-X-C motif chemokine ligand 12)
- VAMP8 (vesicle associated membrane protein 8)
- CST7 (cystatin F)
- CDA (cytidine deaminase)
- F3 (coagulation factor III, tissue factor)
- ALDH1A3 (aldehyde dehydrogenase 1 family member A3)
- FOSL1 (FOS like 1, AP-1 transcription factor subunit)
